Gene list: BRD-K45928581
Species: Homo sapiens
Database: Harmonizome dataset LINCS L1000 CMAP Chemical Perturbation Consensus Signatures
Set type: small molecule perturbation
Association: gene-small molecule associations by differential expression of gene following small molecule perturbation
Measurement: gene expression by L1000 assay

Increased expression (261):
EIF2S3 CRYAA AKAP6 NHLH2 MCC GADD45A SARDH GGCX TAC3 CBL FRMD8 EIF5A STAT2 THRAP3 AICDA DDX25 WDR1 SPTBN1 GJB4 TBCA RND2 PDPR CDK9 GNAO1 DNAJB5
NR0B2 GCGR TUBB2A ACTL6B SLC8A2 BHMT2 PPP3R1 LAPTM5 LHX6 PLS3 IL36G ATP8B2 GTF3C4 KCNIP1 SHBG PTPN11 SNAI1 WNT10B CYP3A4 KCNA3 TYRO3 TBR1 ASH1L LSM12 ADPRH
RGN NEUROD2 ORAI2 MTA2 FKRP FSTL3 RASL10A IMPG2 CDX1 CNGB1 FEZF2 EHBP1 ARMC6 KHDRBS2 ACSM5 CRX MYO7A BHMT ZNF669 TAF7L TAF1 TNFAIP1 LTA HNRNPL SLCO4A1
N4BP3 CRHBP SLC10A1 BFSP1 AGT PCDHGA1 CHRM3 TOMM22 SLC6A1 HIGD2A MCAM CSDC2 PRMT1 ABCA1 DMRT1 RPRM PIP4K2B UAP1L1 FCN3 CHIT1 LRIG2 APOC1 SLC17A9 LMO1 COL4A1
NUTF2 CDX2 MUC3A GAP43 NACC2 CORO1C KCNC1 LHX2 HSD17B6 ATP1A1 TXNL4B GPR35 GNG3 PSKH1 SOCS7 GIP LIMD1 SLC22A8 RPL13 C8B UBE2M CACNB1 MRPS12 HP1BP3 LRP5
TAS2R7 SZRD1 CCND2 AKT2 PRRC2B GGA3 RPS23 SYNJ2 FAU ATP5F1D RGS5 NR1I3 CYP2A6 CSF2 SIPA1L3 GRIK3 CETP MACF1 SLC22A7 CNBP ITSN1 DPYS RLBP1 ABTB2 GPI
EIF3K NTSR1 MUSK AOC3 OR10C1 JAK3 RPL35 SNRPB BAALC PRL RABEP1 SNTB1 KCNC4 KLK15 MFNG NEUROG1 LGALS4 MRPL12 AGPAT2 GSR ATP5MC3 RHCG NACA RPL7 KLHL4
CYP1A2 DSTN CDK6 ADRA2B TNK1 RAP1A SRSF1 SLC30A3 MAPK8 GBX1 WDR55 CA14 TET3 ACADL PROC HYAL1 BORCS8 C1QBP DNAJA4 CNTNAP1 PPP5C IFRD2 EPHB1 LLGL1 CDO1
RPSA PREB H2AZ2 SREK1IP1 EPS8L2 LPAL2 HBE1 APOE PGF TEF RPS20 ITGA1 EEIG1 NPAP1 KREMEN2 EPPK1 NME1 FOXH1 ARID5A LCP2 PLG ST3GAL2 CCRL2 GREB1L GRK5
RHOBTB3 SSBP3 UPB1 TNFSF15 YME1L1 PIN1P1 PRAMEF10 RNF121 TAF9 CAMK2A GLUD2 ARRB1 VAV2 ABCB11 AQP4 FOXL1 TGFB1 DDX39A KLF15 RAC3 KCTD15 HHLA1 CDK5R1 RAPGEF1 CYP3A43
PTCD3 ALDH1B1 ANGPTL3 VASP CNN3 UNC119B UBR5 KRT76 KALRN CACTIN TOMM40

Decreased expression (218):
ATF5, FDFT1, FRK, RPS15A, RPS27A, TSPYL1, TPM1, ALOX5, TMEM97, ELF5, ADCK2, CLEC7A, SLC24A1, TPK1, MTHFD2, KLRD1, TUBB1, ISLR, G3BP1, CLEC4A, MOCOS, TMEM62, CENPU, KLRK1, CMTM6,
CORIN, CXCL3, GP5, STEEP1, YIPF6, RPS3A, GPR6, CDS1, TXNRD3, RLN2, MCM9, FAM111A, LPGAT1, GZMB, DYNLRB1, MRPL40, RAG1, AKR7A2, RPL22, SGCD, HGSNAT, UBA7, CTSL, RTN1, EBNA1BP2,
PARP16, TCF4, HSD17B11, PARG, NPAT, PPBP, FECH, DNAI4, LMF1, MFAP3L, HLA-DMA, SKP2, PATJ, COL8A2, PCTP, PF4V1, SCUBE2, SAMM50, SLC38A6, LAMA1, ITK, PLCB1, GNPTAB, F13A1, TLR3,
EOLA2-DT, CCL5, ABI3BP, THAP9-AS1, KLRF1, XCL1, CNDP2, RPA1, DNAI7, RPS21, CHIA, KIN, EBLN2, FCER1A, PTGDR, JAK2, H1-10, PRRG4, CRAT, TASP1, C5orf15, VRK1, BARD1, CA5B, ZSCAN18,
PGRMC1, MEOX1, MON2, PIK3CB, AGO4, SQOR, PF4, RGS9, FOXO3, BCL2L13, CDC16, PLGRKT, ZNF764, TOMM70, REPS2, FMO1, PDGFRL, IFT54, TRANK1, C5AR1, CUL9, ANKMY2, TMEM254, FBXL4, SMIM14,
PLA2G12A, MNS1, ITGAM, GZMA, IRF2, RAB3GAP1, HMGCS1, FRAS1, TTC12, ICA1, NDUFB2-AS1, LAMP2, NSF, ERMP1, ZNF451, NPL, TPSAB1, MANSC1, FIG4, NGLY1, REN, RPS6KA5, VPREB3, TOMM34, TTLL3,
BTN3A2, UPK1A, ADAMTS9, TNKS2, TSNAX, EGLN3, P2RY14, ALOX12, DPT, PIR, SRD5A1, SLC68A1, NSUN7, TPD52L2, SECTM1, BIRC3, AAGAB, TAX1BP1, KCTD9, ANXA7, CLDN4, MB, CSF2RB, ARMCX5, SFRP4,
SYT1, UBR7, APOD, SNW1, ACAP2, MYCL, MAFB, DHRS7, PPP1R9A, TSGA10, KYNU, FAAH, LRP2BP, FBXL7, PPP1R7, TRIM38, MLANA, ZWINT, CTPS2, TSC22D1, TXLNA, BTN3A1, IL7R, TRIM58, ALAS2,
ADGRG2, WNT2, DYNC2LI1, BTN2A2, PDE10A, DAB2, LILRB2, HPF1, BTD, KDM7A, SFT2D2, DDHD2, CCL8, DYNC1LI1, CPQ, CCN4, KAT6A, QPCT
